Organism: Rattus norvegicus
Source: Enrichr library DrugMatrix
Set type: genes differentially expressed in rat or human cells and tissues after a compound
Resource: https://ntp.niehs.nih.gov/drugmatrix/

Up-regulated or higher (291):
Adh1c, Slc22a18, Hmgcr, Glmp, Ctsc, Cnn1, Cndp1, Tnip1, Gda, Src, Asns, Clps, Ywhah, Klf4, Ucp2, Srm, Muc17, Tardbp, Lrpprc, Secisbp2l, Ldhal1, Eps8l2, Pgam1, Lamtor1, Zbtb7a,
Hmox1, Hmgb2, Kdelr2, Slc3a1, Manf, Hsd17b2, Cyp51, Uqcrh, Atp1b1, Gpnmb, Abi1, Cela1, Muc13, S100a9, Rnasel, Copb2, Cfi, Myh9, Pgk1, Pld2, Trim28, Gnai3, Cdr2, Cd63, Tfg,
Rab11a, Eif4e2, Msmo1, Rfk, Ctss, Nherf1, Atp5pb, Slc4a7, Papss2, Xdh, Chgb, Dnajc3, Gp2, Frk, Rpl29, Ctrl, Coa5, Sptbn1, C1qb, Id1, Ybx1, Plec, Plpp2, Rack1, Ldha,
Litaf, Ifngr1, Cyb5a, Nqo1, St14, Acox1, Sycn, Eci3, Rnasek, Gstt3, Ivns1abp, Slc19a1, Adra1b, Ethe1, Tpt1, Arf4, Etf1, Epcam, Kcna2, Tmem97, Rab5if, Cox5a, Rps20, Rpl10, C5h1orf210,
RGD1565157, Pla2g1b, Sft2d2, Pabir1, Ppp2r1b, Tram1, Bcap31, Csrp1, Serpini2, Sparc, Hsd17b12, Mpp1, Prkar2a, Dgat2, Hnrnpf, Hspa8, Slpi, Pcbp1, Prr13, Copg1, Smad5, Fth1, Pdia4, Copa, Tnfsf12,
Mgp, Itgb1, Hnmt, Psma4, Coxfa4l3, Idi1, Ctsz, Sgta, Ewsr1, Acsl5, Ppp2ca, Mal2, Sdcbp, Cyp3a9, Lgals3, Fat1, Tmem176a, Si, Fblim1, Amy2-ps2, Slc6a8, Slc15a1, Dapk1, Slc3a2, Rpl32,
Agpat2, Atp5mf, Rhog, Dsp, Prdx1, Taldo1, Apobec1, Minpp1, Srsf5, Zfp36, Copz1, Rab6a, Nedd4, Eef2, Cs, Nlgn2, Sult2b1, Snw1, Rrp7a, Sulf2, Wbp2, Ripk3, Fam120a, Gpx2, Vdac2,
Slc40a1, Slc7a9, Tmbim6, Itgb4, Psmd11, Cltc, Tmed2, Tspan8, Ubqln1, Akr7a3, Gabarap, Atp5f1d, Pmm2, Slc25a3, Vps51, Pdia3, Uqcrc2, Eef1g, Sec11a, Acadm, ELA2, Cldn7, Arhgap27, Cd74, Dgat1,
Ghdc, Hspa5, Pld1, Abhd2, Cfl1, Bsg, Spcs3, Apoa1, Hmgcs1, Acta2, Psma1, Fh, Ssr2, Cpa1, Cycs, Enpp3, Zg16, Ptgr1, Col6a1, Cpb1, H2ax, C1qbp, Slc44a4, Sqor, Slc13a2,
Ccdc47, Serp1, Acy1, Camk2b, Tmed10, Mcrip2, Akt1, Cldn3, Pttg1ip, Hmga2, Dstn, Idh3g, Hipk1, Rpl10a, Acp5, Cdc42, Jup, Dusp2, Map2k1, Plet1, Ttn, Canx, Trpv6, Reep6, LOC366772,
Calm3, Klf5, P4hb, Hnrnpa1, Tagln, Herpud1, Ndufb10, Atp2b1, Tpm4, Ak3, LOC120101643, Nr1h4, Sc5d, Tubb5, Tubb4b, LOC120102456, Cideb, Col4a1, Slc5a1, Mdh2, Akr1b15, Ggh, Npm1, Tff1, Rps11,
Tuba1b, Atp5mc1, C1qc, Ndufs7, B3gnt7, Atp5mc2, Agpat1, Ppp3r1, Plac8, Sec31a, Dynll1, Tff3, Rad23b, Slc4a4, Rmdn3, Rrbp1

Down-regulated or lower (309):
Rps10, Auh, Immt, Arf5, Selenop, Mrpl16, Pecr, Ptpa, Ppie, Nap1l4, Tmem256, Cdc50a, Kgd4, Psma5, Dnpep, Ubl3, Actl6a, Pkig, Slc35b3, Nubp1, Trappc13, Timm8a1, Glycam1, Mrpl15, Rpp14,
Mrps33, Timcc, Mrps12, Phb2, Sub1, Dnajc15, Bola1, Rnpep, Mrpl32, Flna, Mrpl53, Cggbp1, Col6a3, Rpl39, Rbp1, Laptm4b, Mrpl41, Acadvl, Sert1, Ddc, Atg12, Mgmt, Rps17, Ccdc12, Adora3,
Stmn1, Mmp2, Klc4, Tmed7, Tmod3, Gmfg, RGD1563521, Ptpn18, Trap1, Pmvk, Ntmt1, Cnn3, Aldh3a2, Dram2, Rbis, Plpbp, Lsm5, Selenof, Bkgd, Tacr1, Psmb4, Acaa2, Anapc11, Bri3, Khk,
Cdc50b, Kifc1, Pdlim3, Yipf1, Mgst1, Rpl6, Erlin1, Brk1, Ube2b, Pgcka1, Hopx, Comtd1, Emc2, Cops4, Psmb10, Nfe2l2, Thap3, Btf3, Pdcd6ip, Txnip, C13h1orf116, Fabp2, Fuom, S100a16, Use1,
Sar1b, Taf11, Cnppd1, Ciao2a, Pitpnb, Nme2, Tcp1, Prap1, Mat2b, Rps3a, Naxe, Atp6v0b, Cox7a2l, Dnase1l3, Fmc1, Mpc1, Cnih4, Ankmy2, Rhoc, Timm10, S100g, Tmem11, Polr1h, Atp5mc3, Tmem147,
Samd9, Rnf128, Uba2, Aldh18a1, Gemin6, Rps19, Txn1, Cisd1, Slco2b1, Eif5, Uqcc2, Sh3bgr, Rpl23, Wtap, Acadl, Ndufb8, Guk1, Cib1, Mtarc2, Bpnt1, Lamtor2, Gstp1, Gsta2, Ran, Zfand6,
Rarres2, Inhbe, Prps1, Mrps23, Ube2l6, Selenoh, Ddx27, Cops9, Scn4a, HIAT1, Eef1b2, Pnp, Lad1, Tnc, Crb3, Grpel1, Dennd6a, Cox7b, RGD1561181, Sparcl1, Pacc1, Mrps35, Psmb3, Tmem14c, Cxcl12,
Map4k3, Sms, Cox14, Ankrd13c, Ppa1, Arhgdib, Cdh1, Pyroxd2, Ankrd10, LOC690109, Prpf4b, Psmb7, Sdhb, Tmem134, Apoo, LOC685548, Tmem50a, C18h18orf32, Pmpca, Tmem208, Adam15, Vamp5, Sf3b2, Glul, Gbe1,
Nsun2, Lsm14a, Ephx2, Hip1r, Anpep, Skap2, Arl6ip5, Luc7l2, Tmem135, Rpl13a, G3bp2, Tpm2, Pfdn5, Fbxl3, Yrdc, Cavin2, Aamdc, Psmc2, Mrpl28, Mcee, Psmd13, Pgap6, Rpl12, Med21, Banf1,
Mrps7, Fabp1, Rps6, Cmbl, Tceal9, Lyz2, Polr2g, Zfp707l1, Nifk, Naxd, Ndufa5, Brox, Itpa, Mesd, Rab17, Paxx, Tmem205, Tspan3, Bzw2, Psme1, Mrps30, Cfap20, Mrps25, B3GNT1, Haus8,
Upp1, Fhl2, Churc1, Pdcd2, Memo1, Aadac, Macrod1, RT1-DMb, Cdipt, Hspe1, Tmpo, Hrg, Slc12a2, Pop5, Rps8, Dnajc9, Chchd3, Pfdn1, Manbal, Lgals2, Pigu, Ece1, Acss2, Ltap1, Babam2,
Oas1k, Itm2c, Fbl, Calml4, Urod, Adprs, Zfp219, Gnb1, Eif2s2, Rpl21, Rpl35a, Haus4, Maf1, Tbca, Krcc1, Tm9sf2, Snrnp27, Prkci, Rbbp6, Commd6, Ubl4a, Myh11, Ccdc126, Mrpl9, Hnrnpm,
Cd36, Rrm1, Clk4, Arpc1a, Tfam, Igfbp5, Puf60, Rbbp7, Serbp1

Set: Bisacodyl-1750 mg/kg in CMC-Rat-Intestine-5d
